ESR2 knockdown 96h HEPG2
Homo sapiens, Enrichr library L1000 Kinase and GPCR Perturbations

Set type: genes differentially expressed after knockdown, knockout, mutation or overexpression of the named gene
Resource: https://clue.io/

Up-regulated or higher (300):
A2M, ABCC9, ABI2, ACKR5, ACTL7B, ADAM20, ADCYAP1R1, ADM2, AKT2, ANGPT4, ANKMY1, APEX1, AQP2, ARHGEF38, ARSD, ASMTL-AS1, ATP1A2, ATP5PO, ATXN8OS, BCAN, BCL2, BRINP1, BRME1, BRS3, BTG4,
BTN2A3P, BTRC, BUD31, C1QTNF1, C22orf46P, C3orf36, CAMK1G, CCDC134, CCDC87, CCKAR, CCZ1, CD209, CDK5R2, CEACAM3, CEACAM4, CEBPB, CFAP74, CHAT, CIITA, CLN8, COL19A1, COL4A3, CPE, CPLANE2, CRACDL,
CRHR2, CRTC1, CRY2, CRYBA4, CRYBB2P1, CRYGA, CSF2, CSNK1G1, CYP2D6, DCAF1, DDN, DHX34, DNAI2, DRC4, DRD4, DSTNP2, DUX4L8, EDA, EFR3B, ELL, ELP6, EMX1, EPB41L5, EPPIN, ERICH1,
ESRRB, EXOC7, FABP2, FAM131A, FAM215A, FAM76A, FASLG, FBL, FBXO41, FGF23, FILIP1L, FKBP4, FNDC11, FOXC2, FSCN3, GBX1, GCGR, GCKR, GDNF, GIT2, GJD2, GNAT1, GOSR2, GPATCH4, GPR3,
GPR31, GPR4, GPR75, GPT, GRM2, H3C3, H4C7, HCG4B, HCN2, HEYL, HLA-DOA, HLA-DRB4, HOXD9, HRH3, HS3ST3B1, HTR1A, HTR4, HYDIN, IL17A, IL22, IL36R, INHBA, INTS3, IQSEC3, IZUMO4,
JRK, KALRN, KAT6B, KCNC3, KCNJ10, KCNJ9, KDM4C, KIF25, KIR3DX1, KMT2D, KPLCE, LAMA1, LENEP, LILRA5, LINC00474, LINC00574, LINC03124, LLPH, LOC100129648, LOC100131532, LPAL2, LY6G6E, LZTS1, MAML3, MAN1B1,
MAP2, MAP3K10, MAP3K13, MAU2, MC3R, MCF2L-AS1, MDM2, MIER2, MIR600HG, MLN, MNAT1, MOCS3, MST1L, MTHFSD, MTMR8, MTO1, MTSS2, NAALADL1, NACA, NCR1, NDOR1, NDUFA9, NMT2, NOS1, NPTX2,
NPY2R, NSD1, NUP88, OCLM, OPRL1, OR7C1, OSBPL10, OTOF, OVOL1, P4HB, PAX1, PCDHA3, PCDHA5, PCNX2, PEG10, PFKFB1, PHAF1, PHC3, PHKA2, PIK3C3, PIN1P1, PIWIL2, PLA2G2E, PLEKHG3, POFUT2,
POLM, POLR1HASP, PPIEL, PPP2R5D, PRDM11, PRKCG, PRKX, PSG11, PTGDR2, PVT1, QPCTL, RBM12B-AS1, RBMXL2, RDH5, REPS1, RHBDL1, RHO, RLBP1, RNF128, RPL18, RPL19, RPL21, RPL30, RPL7A, RPS12,
RPS3A, RPS4X, RPS6, RTCA, RXFP3, S100A5, S1PR2, SARDH, SCGB1D2, SCN8A, SCNN1G, SDHA, SEC14L4, SH3BP4, SHC3, SHPK, SIX2, SLC22A13, SLC25A6, SLC38A1, SLC4A5, SLC66A3, SLC6A5, SLC9A3, SNIP1,
SPAG11A, SPATA2, SPIDR, SPMAP2, SSX7, SUGP1, SUZ12P1, SZT2, TAF6L, TAPT1, TAS2R13, TAS2R14, TBC1D2B, TBX2, TEX41, TLX2, TMEM143, TMEM8B, TMSB4Y, TNFRSF4, TNFSF18, TOX, TREH, TRIM46, TRIM8,
TRMT2A, TRPC7, TTLL5, TUB, TUBA8, URB1, VAC14, VWA7, WDR74, WNT1, WRNIP1, XPNPEP3, YARS2, ZBTB20, ZBTB7B, ZNF142, ZNF154, ZNF224, ZNF335, ZNF385D, ZNF408, ZNF460, ZNF771, ZNF821, ZZEF1

Down-regulated or lower (300):
ZNF646, OCEL1, CUL2, USP33, TRAF2, GMEB1, MPST, SFT2D2, DYNC1I2, WRAP53, ARHGEF12, FYCO1, TRAV8-3, ZFYVE21, SGCA, BORCS6, DGKE, OR2H2, C11orf71, ARID3A, NDUFB4, LOC100508797, ZNF200, SLC8B1, SMAD5,
MAPKAPK5-AS1, KRT36, SNTA1, UBE2A, EEF2KMT, PPP2R1B, KDM3B, C6orf47, PBRM1, LAMA2, GRN, NPEPL1, GLE1, SUN2, NIN, SDHAP1, BLVRA, CLASP2, TNFAIP1, ZNF37BP, RPS23, IGF1R, PAFAH1B3, TOE1, DCAF17,
PREX2, NEU2, TMCO1, PCGF3, ELP1, GAGE1, SCN1B, H4C6, FAM204A, CLTB, MAFK, BLMH, CCDC121, TIGD6, SETD2, SULT4A1, DNAJC28, NDUFA2, PCSK7, MAP2K3, ACADVL, CAPN10, CTSD, PRRC1, H2BC15,
KDM4D, LOC1720, ZBTB33, LEMD3, FAM66D, PIGC, ATRX, POLG, UBE3C, APLP2, PPIP5K1, BACH1, PDE4D, TAGLN, PLD1, SCAF11, THAP9, KCTD9, QSER1, USP32, TACC1, PTPN1, H2BC11, DLX2, AFF1,
KRTAP1-3, APOL2, GP1BB, OR1A1, SQSTM1, LMO1, EPN1, RNASE2, H2BC13, SPAG7, RNASE1, SMARCC1, SOCS3, HTR1D, RECQL4, RAB26, LNPEP, HNRNPA3P1, SHH, PPIB, NDUFAF5, ZBTB14, BRCC3, PDCL, NFATC2IP,
OTUD7B, PPIAL4A, MLH1, LRRC75B, CCN2, TNXB, REEP4, HOXC13, COLQ, METTL25B, KIFC1, KPNA4, NUP188, AKAP6, TM9SF4, CDY1, SOS2, ANXA4, SLCO1C1, ULK2, NSL1, TMEM242, ARFRP1, BTD, LRRC8E,
HTT, TM2D1, CRHR1, TCF20, KIF24, ANO2, IGHG1, RCE1, B4GALT2, COX8A, CDC25C, RBL1, NECTIN1, KCNH2, HPS6, GRIK1, ZCCHC4, PCDHGB6, CARD14, C1orf159, HERC3, C13ORF41, REEP5, PRX, ARIH2,
KLRA1P, KIAA0509, PKP3, CNKSR1, DUS2, WARS2, RPN1, CDKL5, SLC18A1, BCAP29, HRH2, JPH2, CASC3, ACOT11, PGGT1B, CPS1-IT1, BCKDK, MAP7D3, LOC284244, DHRS7B, NUS1P3, BBC3, MAST2, PLCH1, TRIM48,
STAMBPL1, SKP1, GLP2R, TNKS, LEPROT, AP4E1, RRP9, NONO, ABCC10, RNPEP, PLEKHA5, TMEM184C, SIGLEC8, LRRC41, KCNJ12, PCDHA2, SLC29A1, GPR107, ZNF214, DPH2, TRMT9B, AKAP8L, FAT1, TEX13A, KLK14,
CRYGB, ZFP37, ASIC4, CYTH1, IGH, BICDL1, ETV3, TRPA1, FRAT1, RPUSD2, HIPK3, ANK1, MSL3, MADD, TGFBR1, RHAG, SNTG2, JAG1, ACHE, ZNF710, MAP1LC3B, CHRNG, PRDM5, CHM, LIMS2,
TIMELESS, TSPAN9, MBL1P, C6orf62, KPNA1, EIF2B4, MTUS2, SFRP5, BRD8, ZNF287, SPAST, EWSR1, ERGIC3, YIF1B, MFAP3, ZNF197, KNL1, LOC157562, MNX1, CCT5, GAB1, PCNA, ITSN1, NOCT, MACROH2A1,
SRCAP, FLJ20712, GABARAPL3, SLC19A4P, ALK, TLL2, SH3BP2, SPON2, PSMB5, TMC6, CPLANE1, MYL6, MAP4, GMEB2, KLHL28, DPYSL2, C14orf93, JADE2, SCAMP1, UBE2B, RPS14, TCF3, PADI1, STARD3, SLC9D1
